Organism: Homo sapiens
Source: Enrichr library LINCS L1000 Chem Pert
Set type: genes differentially expressed after treatment with a drug or compound
Resource: https://clue.io/

Up-regulated or higher (97):
IFI27 PEG10 GABARAPL1 GSDMB TIPARP CSRNP2 SPTSSA LGMN HLA-C TOMM34 NR4A2 GPC4 A2M HECA ABCC5 DUSP1 TSC22D3 PLK2 COLEC12 STXBP1 HSD17B11 CRY1 RRAGC CITED2 RSRP1
HLA-B GLRX FAM117A FOXO4 VAT1 MARCKSL1 HLA-DQA1 ALDOC FYN DNAJC6 SERPINI1 BTG1 NPC1 KDM3A SCG5 PRAF2 KLHL24 STK39 SERINC5 PINK1 PTGS1 TPP1 SAT1 NEU1 PCDH9
TMEM59 CEMIP2 NDRG1 ADO CADM1 ETV5 CHGB SELENOP PDLIM5 IFI6 TXNIP GOLGA8H ATF3 GOLGA8B LRP4 BECN1 SLC7A7 ZMAT3 SOX9 GREM1 INSIG1 ARL4C FOS GRB7 COL9A2
NDRG4 WASHC4 TKTL1 H2BC21 WIPI1 GADD45A KIF2C NPC2 HLA-E TSPAN3 ANOS1 DSP HSPA6 AAMDC PLEKHB1 MAP1LC3B RB1CC1 GOLGA8A BNIP3L GDI1 RPS6KA2 NPIPA1

Down-regulated or lower (141):
ADGRG1 AGR2 ALDH1A1 ANP32A ANP32E ASF1B ATAD2 AURKA BDH1 BIRC5 BRCA1 BUB1 CAPN1 CCL19 CCNA2 CD58 CDC25A CDC42 CDC45 CDC6 CEACAM1 CENPN CENPU CEP55 CHEK1
CHEK2 CKS1B COL14A1 COL5A1 COL5A2 CXCL14 DBF4 DEFB1 DKK1 DSCC1 DTL E2F8 EIF5A EMP1 EXO1 EXOSC8 FAH FANCI FAS FBLN1 FEN1 GABRP GINS1 GINS2 GTSE1
GZMB HELLS HMGB1 HOXA10 HOXC6 ICAM3 IGF1 INPP4B KIF11 KIF15 LMNB1 LOC100505650 LOXL1 LPAR1 LRRC17 LSM5 LTF MAD2L1 MCM10 MCM2 MCM3 MCM5 MCM6 MCM7 MELK
MTHFD1 MUC1 MUC16 MUC5B MYBL2 MYOF NAV3 NCAPH NDC80 NES NID2 NME1 NPM1 NPY1R NR2F1 NUCKS1 PAICS PBK PCLAF PDGFRA PFAS PLA2G2A PLAC8 PLAT POLA2
POLE2 PRSS23 PSMC3 PYCR1 RAD51 RAD51AP1 RBPMS RFC3 RFC5 RHOBTB3 RRM2 RRS1 S100A6 S100A9 SEC22B SERPINA1 SHCBP1 SKP2 SLC27A2 SLC2A10 SMAD3 SNRPE SPC25 SPDEF STRA13
SUV39H1 TACSTD2 TCERG1 TFF1 TIPIN TK1 TMEM109 TMEM97 TMPO TMPRSS4 TOP2A TPX2 TRIP13 TYMS UBE2C ZWINT

Gene list: LJP005 MCF7 24H-TG-101348-10
